Set: BRD-K74712962
Species: Homo sapiens
Database: Harmonizome dataset LINCS L1000 CMAP Chemical Perturbation Consensus Signatures
Set type: small molecule perturbation
Association: gene-small molecule associations by differential expression of gene following small molecule perturbation
Measurement: gene expression by L1000 assay

Increased expression (223):
TTC19, CTSW, THOC5, NAA40, PDSS2, RHOF, CIDEC, MT1X, CCNJL, CXCR3, NDRG3, TOE1, CERK, NFYC, NDNF, XYLT2, ACACA, SFXN1, CNOT2, STK39, LEP, NOTCH2NLA, UQCR10, TBL2, RTCB,
TIMP4, RPH3AL, RNFT2, KIAA0319L, HAVCR1, NDUFB2-AS1, TNMD, GTPBP1, WDR6, EMC1, ETV1, NKIRAS2, TNFRSF1A, FZD2, CEP112, METTL1, SHOX2, NEFH, PIK3CD, CBY1, VAV1, URB1, GAS2L1, TNN, MMP2,
ACTR8, ANK2, TTC38, IFT27, CYP2A13, ABHD14A, ZC3H12A, ACTMAP, IL1B, NOP14, MRGBP, HARS1, GCAT, NUP85, CILK1, HNRNPUL1, SNF8, IGF2BP3, PSME3, PKDREJ, CDCP1, RBM28, SLC24A1, NACA4P, SPECC1L,
ESR2, MYT1, ANKEF1, SELPLG, C1orf56, COMMD4, NF2, ADAMTSL2, OCEL1, SPATA6, FBXW4P1, PRAME, ZNF652, KIR2DL1, CD96, SPOP, ERBB2, RBL1, AKIRIN1, DEPDC5, RXYLT1, GOLGA8A, ADIPOQ, TLE2, AGO1,
TMEM184B, RIT2, MPP3, CHST11, GGT1, ACKR1, RPL23AP32, PFAS, LRP8, ZNF696, GATD3, NUP107, EMC9, DNAJB12, TRPM3, VPS4A, LZTR1, DVL2, PRKRIP1, TTI1, TMX2, GABRG2, NUP43, CNNM3, LAMB2,
NHERF4, NDUFS2, SNU13, DIP2A, TTLL5, USB1, RITA1, BCL3, BCAS3, KIF18B, BEX3, SFI1, SPOCK1, PIMREG, LRP4, EPHA7, DPY19L1, ATXN2, CRTC3, KPNA6, SRGAP3, DROSHA, CRTAM, LITAF, ADAMTS9,
TRIT1, SRRD, SLC4A2, DEFB4A, POLR2A, CDK12, TBC1D30, ADGRE2, GPN2, SMAD3, MRPL52, RANBP3, NPRL3, PSMC3IP, ZBTB20, DOCK3, PIWIL2, PHB2, CDK5RAP1, ZP2, CYBC1, RPGRIP1, OGN, BLVRA, CYFIP2,
XPNPEP2, NOVA1, GSS, GMPS, GPD1, STRADA, TMEM223, KCNJ16, RAB36, ADGRL3, MAT2A, METTL2B, MTCL1, TBL1X, THAP7, FADS1, PRR5, STAMBP, HPS4, SOBP, ZZEF1, JADE2, RSPH14, SLC52A2, ADAM22,
ACACB, MUTYH, HCK, ZNF500, KLRC3, CHRDL1, PCDH9, CS, TRIM9, ARMH3, NTRK3, TRMT9B, PLIN1, ELOVL6, MC3R, STK32B, SPIN2A, MRPL49, RNF187, CDH22, DNAJC16, CCDC57, ESRRB

Decreased expression (210):
DUSP11, UBE2A, CDK2, HSP90B2P, ITGB5, STK25, B3GNT2, RAB2A, SIPA1L1, GOLGA5, CRLF1, FCHSD2, NRGN, ANP32E, PCSK2, CBR1, SCP2, SAMD9, CDC50A, TJP2, PER3, MTDH, EPHB6, ELF1, ZC3H13,
SLC38A2, TTN, ITGB6, LPAR3, STX1A, ETNPPL, KLF8, METRN, MAG, COPB1, CHST1, SORBS2, INHBA, TMPRSS4, PAPSS1, RBM7, YTHDF3, CTAGE9, ZNF22, IL4R, STK38L, AHR, S100A14, ST6GALNAC5, RGCC,
CAMKV, NIPBL, CALCRL, EMC2, HBS1L, UBXN4, MEX3D, ANKRD12, GNAI3, SYPL1, LMAN1, AGPS, RCOR1, DLGAP2, TRIP11, COPS5, BNIP2, CACNG3, SF3B4, RIMBP2, ETFA, IFNGR1, TMEM47, DUSP10, RSU1,
MFN1, PJA2, PTTG1IP, SPIN1, MAS1, KLK10, ATP6V1H, ACTN1, RAP1A, SERPINI1, URI1, CYP2J2, CXCL10, PTGS1, ARPP21, KCNN3, ABI1, NMD3, STAM, FMR1, MN1, SENP6, RALA, PLEKHF2, SQLE,
SH3BP5, MED17, TGDS, MED4, CD14, TMED10, RNF139, BCL11A, GAS6, OPTN, NCK1, PPP2CA, LY6H, ASF1A, RNH1, COPS8, SP100, SDS, MAPK8, EED, PLCB1, NAA35, SEPTIN2, ZNF365, RBM4B,
LDB2, ANKS1B, NNT, GAD2, ZNF395, OSTF1, AKAP11, HSP90AA1, JCAD, CLEC2B, NUDT3, MTO1, KRCC1, ARPC2, PDLIM3, SCN3B, CREG1, LIG4, DDN, RANBP9, SHANK2, SOX4, SPTLC1, STK17B, MBD2,
ZXDB, CYP2E1, FGFR2, SLC9D1, UBE2V1, EMP1, ZNF195, TMOD3, ATF6, RAPGEF5, ESRRA, PPP1R3C, CYB5R4, PIK3CA, NDUFA10, SYF2, SLC1A2, DSP, PCSK6, OVGP1, AKR1C4, PIBF1, CD47, GJB3, HRAS,
DRC11, SCFD1, COPB2, CD164, CLEC1B, INSIG2, SMAD4, ZDHHC13, PRSS53, SCGB2A1, PRSS12, RAB1A, GRK2, TFAP2A, EIF3E, TBL1XR1, CEPT1, LAMP2, METAP2, ZNF350, DDX50, PABPC1, RTCA, CDH13, PGF,
AZIN1, ACYP1, PDE4DIP, ANO3, EYA3, RPRD1A, CDK5R2, PDYN, HBP1, BST1
